CPC006 HCC515 24H-BRD-K37865504-10.0
Homo sapiens, Enrichr library LINCS L1000 Chem Pert

Set type: genes differentially expressed after treatment with a drug or compound
Resource: https://clue.io/

Up-regulated or higher (19):
ALOX5AP ANKRA2 ARSD ASCL1 ATG12 C1orf115 EPHX2 ERLIN1 GFI1B HTR5A IFNW1 ITGB5 MTHFD2 NOX1 NPAS2 SH3BP5 TAF6 TRIB3 ULK2

Down-regulated or lower (11):
ADAMTS7 ARID5B ATXN10 AURKA CACNB2 CALU EIF3H EPRS1 GM2A NOLC1 SMNDC1
